Verapamil_NCI-H1792
Homo sapiens, Harmonizome dataset Tahoe Therapeutics Tahoe 100M Perturbation Atlas

Verapamil perturbation in NCI-H1792 cell line (Tahoe Therapeutics)

Set type: drug perturbation
Association: gene-drug perturbation associations by differential expression of gene following drug perturbation
Measurement: gene expression by RNA-seq

Increased expression (100):
- NAMPT (nicotinamide phosphoribosyltransferase)
- PDE4D (phosphodiesterase 4D)
- FAM13A (family with sequence similarity 13 member A)
- ABCA1 (ATP binding cassette subfamily A member 1)
- SDK1 (sidekick cell adhesion molecule 1)
- DLG1 (discs large MAGUK scaffold protein 1)
- RAD51B (RAD51 paralog B)
- HIF1A (hypoxia inducible factor 1 subunit alpha)
- RBMS3 (RNA binding motif single stranded interacting protein 3)
- GPC6 (glypican 6)
- PRELID2 (PRELI domain containing 2)
- GBE1 (1,4-alpha-glucan branching enzyme 1)
- NAV2 (neuron navigator 2)
- KMT2C (lysine methyltransferase 2C)
- UBR5 (ubiquitin protein ligase E3 component n-recognin 5)
- PTPRR (protein tyrosine phosphatase receptor type R)
- PTPN12 (protein tyrosine phosphatase non-receptor type 12)
- ESYT2 (extended synaptotagmin 2)
- ELL2 (elongation factor for RNA polymerase II 2)
- GRB10 (growth factor receptor bound protein 10)
- RARB (retinoic acid receptor beta)
- ITPR1 (inositol 1,4,5-trisphosphate receptor type 1)
- KCNMA1 (potassium calcium-activated channel subfamily M alpha 1)
- FHIP1A (FHF complex subunit HOOK interacting protein 1A)
- ZNRF1 (zinc and ring finger 1)
- NPC1 (NPC intracellular cholesterol transporter 1)
- PLAUR (plasminogen activator, urokinase receptor)
- RUNX2 (RUNX family transcription factor 2)
- DCBLD2 (discoidin, CUB and LCCL domain containing 2)
- ZEB2 (zinc finger E-box binding homeobox 2)
- ITGA2 (integrin subunit alpha 2)
- NGLY1 (N-glycanase 1)
- SMURF1 (SMAD specific E3 ubiquitin protein ligase 1)
- CACNB4 (calcium voltage-gated channel auxiliary subunit beta 4)
- ZMYND8 (zinc finger MYND-type containing 8)
- KLF7 (KLF transcription factor 7)
- PELI1 (pellino E3 ubiquitin protein ligase 1)
- TFPI (tissue factor pathway inhibitor)
- MAGI2 (membrane associated guanylate kinase, WW and PDZ domain containing 2)
- KDM3A (lysine demethylase 3A)
- MEF2A (myocyte enhancer factor 2A)
- GPAT3 (glycerol-3-phosphate acyltransferase 3)
- IL6ST (interleukin 6 cytokine family signal transducer)
- SETD5 (SET domain containing 5)
- PDK3 (pyruvate dehydrogenase kinase 3)
- TSPAN5 (tetraspanin 5)
- DAB2 (DAB adaptor protein 2)
- KCTD16 (potassium channel tetramerization domain containing 16)
- TANC2 (tetratricopeptide repeat, ankyrin repeat and coiled-coil containing 2)
- LRRC8C (leucine rich repeat containing 8 VRAC subunit C)
- CDK17 (cyclin dependent kinase 17)
- AGFG1 (ArfGAP with FG repeats 1)
- PFKP (phosphofructokinase, platelet)
- RPS6KA3 (ribosomal protein S6 kinase A3)
- FNDC3B (fibronectin type III domain containing 3B)
- ANKRD36 (ankyrin repeat domain 36)
- KLF6 (KLF transcription factor 6)
- RBMS1 (RNA binding motif single stranded interacting protein 1)
- RTN4 (reticulon 4)
- JARID2 (jumonji and AT-rich interaction domain containing 2)
- RAB8B (RAB8B, member RAS oncogene family)
- LIMCH1 (LIM and calponin homology domains 1)
- ARHGAP5 (Rho GTPase activating protein 5)
- PPARG (peroxisome proliferator activated receptor gamma)
- FAM20C (FAM20C golgi associated secretory pathway kinase)
- SRGAP1 (SLIT-ROBO Rho GTPase activating protein 1)
- TMTC2 (transmembrane O-mannosyltransferase targeting cadherins 2)
- DOCK5 (dedicator of cytokinesis 5)
- FMNL2 (formin like 2)
- YEATS2 (YEATS domain containing 2)
- BRWD3 (bromodomain and WD repeat domain containing 3)
- PIP4K2A (phosphatidylinositol-5-phosphate 4-kinase type 2 alpha)
- AHR (aryl hydrocarbon receptor)
- MXI1 (MAX interactor 1, dimerization protein)
- LRMDA (leucine rich melanocyte differentiation associated)
- PPFIBP1 (PPFIB scaffold protein 1)
- MECOM (MDS1 and EVI1 complex locus)
- GNGT1 (G protein subunit gamma transducin 1)
- BCLAF1 (BCL2 associated transcription factor 1)
- AKAP12 (A-kinase anchoring protein 12)
- WDPCP (WD repeat containing planar cell polarity effector)
- ARHGAP42 (Rho GTPase activating protein 42)
- SPRED2 (sprouty related EVH1 domain containing 2)
- ARHGAP32 (Rho GTPase activating protein 32)
- WDR26 (WD repeat domain 26)
- ACTR3 (actin related protein 3)
- POM121 (POM121 transmembrane nucleoporin)
- PARP8 (poly(ADP-ribose) polymerase family member 8)
- CD109 (CD109 molecule)
- FBXL13 (F-box and leucine rich repeat protein 13)
- TPST1 (tyrosylprotein sulfotransferase 1)
- ZFP36L1 (ZFP36 like 1 zinc finger CCCH-type)
- MAML2 (mastermind like transcriptional coactivator 2)
- SPATS2L (spermatogenesis associated serine rich 2 like)
- MAML3 (mastermind like transcriptional coactivator 3)
- TMEM263 (transmembrane protein 263)
- CNOT2 (CCR4-NOT transcription complex subunit 2)
- RICTOR (RPTOR independent companion of MTOR complex 2)
- CHD1L (chromodomain helicase DNA binding protein 1 like)
- TCF12 (transcription factor 12)

Decreased expression (100):
VIM, GAPDH, HSP90B1, LOX, FN1, TMSB10, HSPA5, UBC, P4HB, CXCL8, EEF2, SOD2, LMAN1, CANX, PABPC1, PKM, PHLDA1, RPLP1, ZSWIM6, FTL, LDHA, LOC112694756, MYC, KDM2A, YBX1,
ERO1A, CALR, HSP90AB1, POTEF, EGR1, NDRG1, PDIA3, ARIH1, CD55, ANKRD28, VEGFA, HMGA1, IGFBP3, ABL2, HNRNPA1, RPL35A, FTH1, RPL28, GFPT2, COPA, HDLBP, RPLP0, EIF1, S100A10, OXSR1,
TMSB4X, BPTF, AHNAK, WDR45B, GNB1, CAMK1D, FOSB, TGFB1, HIVEP2, RPS8, S100A6, PDIA4, SCD, RPS21, GDI2, ZNF207, MYADM, PFN1, VDAC1, AKAP9, IQGAP1, ATP2B4, RPL23, RPL38, EEF1G,
MRPS6, ERN1, GFPT1, SEC31A, GLCCI1, KYNU, AADAC, NFKBIA, TUT7, NTN4, FOS, MAP1B, MINDY2, PRRC2C, LGALS1, IER3, KTN1, LOC102724023, VRK2, EXT1, RPL5, CD44, SPDYA, PSEN1, OSMR
